Organism: Homo sapiens
Source: KnockTF
Method: differential expression after knockdown or knockout of a transcription factor or cofactor; direction is not given

Most changed genes, in the source's order (500):
ZNF554, GRAMD2A, KCNA2, MYO3B, CTNNA2, KLF7, BEGAIN, CASC2, KRT33A, ZNF875, CFAP58, ACKR5, SPEN, PPP6R1, CHKB, LRRC2, NR4A2, NR4A3, HMBOX1, H4C5, STS, IPPK, EPC1, KLF9, ZNF714,
CRYBB2P1, GPR179, MIR17HG, CCT6A, MYB, DNAJB2, SDCBP, CD63, CRADD, DENND4B, CRY2, EAPP, ARID5B, DENND5A, PHLDB3, BTBD6, CEP120, NCOA4, TYROBP, PLA2G4C, MICOS13, MAP6D1, CRTC2, TBC1D15, MED9,
TAF4B, FAM241A, PRKCA, STK11, MRPS5, ESPNL, SPOP, FAM117A, PLD6, PIM1, INTU, TIAM2, DDX20, RB1, INPP5E, ARC, SREBF1, HLA-DRB1, CCSER2, TIPRL, KCTD5, UNCX, SUPT7L, CTDSP1, SLC9A8,
RGS1, SLC20A1, SERPINB9, DUSP8, ZNF579, CTAGE11P, AASDHPPT, BAIAP2L1, SURF2, AKR1B1, SEC24C, PPHLN1, WDR59, STRIP1, CHCHD1, MYCBP2, WDR45B, IKZF4, TNFAIP2, DPH2, USP15, TCF3, PPP1R15A, DVL1, FOSL2,
PLAAT4, HES4, SOD2, RPP25L, IL6, KIF13B, HSP90B3P, CABYR, NUB1, EZR, APOO, RLF, CREBRF, PSMG2, EXOSC1, SMS, LRRC37A2, PIK3R1, LMF2, CCDC88C, MAGOH, TIPE1, H2AC12, PHB1, H3C10,
KYNU, CDK10, JPT2, NAP1L1, CCL17, POP5, EIF5A, TIPIN, ITPR1, PARP8, FBXW11, SELENOI, TENT2, NAIF1, GHITM, MRPS11, GOLGA8A, NSMCE3, ABHD17B, C8orf76, POLR2E, RAB10, UBE2K, ZNF165, SCCPDH,
RRS1, TCEA1, HAGH, CCDC93, FAM216A, GIPC1, CLIC1, MDFIC, ARPC5, CFAP298, H2BC8, PRKCH, NSA2, BNIP3, TRIM69, LAGE3, CCNI, AGBL3, EXOSC4, KLF2, GET3, GBP5, UCA1, POTEE, TREX1,
NAE1, H2BC5, DBNDD2, HCN2, BBS1, POLG2, MAML2, CLK4, RBM4, DDIT3, ATP5MC1, RFFL, PDIA5, SNX11, PUM3, IRF8, H2AC20, BLVRA, CISD1, PFKFB3, RYBP, IPCEF1, SLC25A11, MED4, AP1S3,
ZBED3, ANXA11, ABTB2, RPPH1, TP53BP1, ANXA2R, TENT5C, PAF1, TP53INP2, ADAM15, TNRC18, E2F4, NPTX1, DMXL1, TAGLN2, SCRIB, ARHGAP1, RNU4ATAC, BTN2A2, APOL6, GSTM3, RALGAPA1, ZNF569, SOCS3, EEIG2,
FAM157A, H1-3, FAM222A, MEF2A, MAMLD1, ANKRD39, NDUFB6, KDM4B, FBXL15, CRCP, ZNF713, VAMP8, SNW1, RDH11, ZNF480, HCP5, SNED1, MLKL, HLA-DPA1, PHF3, ZZEF1, TMBIM4, LNX2, SAP30, NOL10,
FBLN5, MPZL2, SETD2, NDRG1, PLEC, GPSM3, ZSWIM7, PTPN4, TAMALIN, CDC26, HSPA2, IL15, LSG1, GPHN, DDX24, ESF1, SNRNP48, ZNF260, IRF7, GOLGB1, HCG4, KRCC1, CNOT2, NUDT9, EIF4EBP1,
ATG13, KIF5C, ZFP36L2, DHX58, NEK9, TM9SF3, MXD3, NAB2, MUS81, GDE1, ADD1, CENATAC, RIPOR1, ZNF518B, ZNF543, GPR108, STUB1, GORAB, GON4L, COPRS, CEBPZ, ANKRD40, SARM1, PPP3CB, ZNF354B,
TRIM28, NUDT5, FHL1, IGF2, RSRP1, SGPL1, DNAL4, STIM2, ECSIT, CRTC3, CEP85L, CSNK2A2, PIR, GPKOW, ZFAT, CLUHP3, FYCO1, UQCRC1, ZNF646, CIMAP1D, ANAPC5, RHEX, MKKS, DLST, ORAI1,
CKS1B, MIS12, DDB1, HEXIM2, BRD4, CSRNP1, ZNF830, ATF6, SIGLEC16, PIP4K2A, ZSWIM8, ZSCAN18, RAP1GAP, TBX21, COPB2, RXRB, SPINT2, ADGRG3, RPAP1, LOC729852, TMEM230, TBKBP1, ST3GAL1, ELL2, BMAL1,
SP100, NELFE, ASXL2, RPL35A, RABEPK, CFAP20, ALDH9A1, SUPT5H, FGD3, GGA3, LOC100132891, RSBN1L, LGALS3BP, CHAC1, KBTBD13, LYSMD1, MGAT4A, INTS12, MATR3, KIAA0513, PEAK1, TATDN1, DYM, CARD16, LRPAP1,
TOP2B, METTL5, CD5, SLC26A2, CCM2L, F5, PTK2B, SFSWAP, LCLAT1, DEPDC7, GOLGA3, TTF2, HDAC2, HLA-DPB1, ZBTB5, ARFGEF1, CDR2, LOC158435, CTXN1, CSDE1, MAP3K7, COPB1, ZNF777, HECA, HLA-DRA,
PUS3, CEBPB, SLC27A5, ARL9, THAP6, KLHL2, PAM16, LETMD1, XPC, PRKRA, SLC39A4, UBFD1, WBP4, PTPRE, ZDHHC2, KLRB1, FASTKD2, UBTD2, RBM19, NAGK, EIF3G, TAF6L, PMVK, YWHAB, TNIP2,
DCTN4, PDCD2L, C6orf136, SAFB, RNASEH1, CEP170B, MTERF2, LY75, CHD5, RCOR1, TEPSIN, CELF1, PGRMC2, CUL1, GPS2, LRRC59, SF3A2, JUNB, NDUFA5, USP32, PIGY, MSRB2, EIF1AD, SLC25A42, THUMPD3,
MRPL39, ASCC1, NSUN4, DPH3P1, TRIM24, CCDC97, RINL, ASH2L, GET4, ARID1A, PRORSD1P, ZC3H4, RUBCN, LMBRD1, RPL23AP53, ELF4, IL10RB, MED17, TMEM187, BTBD9, SCARNA16, ZNF511, SUGT1P3, BABAM2, PLEKHG2,
EIF5B, FYTTD1, SUSD3, NBN, RNF34, ANAPC7, TTC5, MTX2, DOLPP1, DROSHA, TATDN2, NUP107, CEBPG, ZNF692, KIF26B, USP1, RPUSD2, TMEM154, INTS7, HNRNPH3, ELOA, OR2H1, SFT2D1, SGK3, SYVN1

Perturbed factor: GATA3 (DataSet_01_163)
